GSE160293_2_v_4_celf6_mouse
Mus musculus (genes given as human orthologs), Harmonizome dataset RummaGEO Gene Perturbation Signatures

celf6 5ht trap & total rna wt input strain add info developmental stage post natal day 9 fraction wild type mouse brain vs celf6 5ht trap & total rna ko strain add info developmental stage post natal day 9 fraction serotonin cell knockout mouse brain (RummaGEO, )

Study: GSE160293
Link: https://rummageo.com/term-search?q=GSE160293
Set type: gene perturbation
Association: gene-gene perturbation associations by differential expression of genes across RNA-seq samples from NCBI GEO
Measurement: gene expression by RNA-seq

Increased expression (233):
ACBD3, ADRA1B, AFF4, AGBL4, AHI1, AP2M1, AP2S1, ARFGEF3, ARHGDIG, ASB4, ATXN10, BAHCC1, BAZ1B, BCOR, BEX2, BEX3, BFSP1, BIRC6, BLMH, BLTP1, BRD9, C1QTNF2, CAB39, CADPS, CAMSAP2,
CCDC6, CDC42BPB, CDYL2, CFAP44, CHGB, CHN1, CITED1, CLASP2, CLSTN2, COL7A1, CPEB1, CPNE7, CRCT1, CRYBA2, CYS1, DCHS2, DDC, DEF8, DENND1B, DENND4A, DGKK, DICER1, DLK1, DMXL2, DNAJC12,
DTNA, DUSP26, ECPAS, EIF3F, ELP2, EN1, ESR2, FAM167A, FBXO34, FEV, FGD5, FNDC3A, FRYL, FXR1, GALNTL6, GAP43, GATA2, GCH1, GCHFR, GLRA2, GNB1, GNG4, GNL3L, GNPDA1, GPRASP1,
GPRASP2, GPS1, GRB10, GRHL3, GRIN2A, GTF3C1, HECTD1, HMBOX1, HMX2, HTR1A, HTR1B, HUWE1, IMPACT, INTS3, IRS4, JAK1, KDM6B, KIF21A, KLC1, KLHDC10, LMX1B, LOC728392, LRRC14, LRRC49, LYPD1,
MACF1, MAGEE1, MAL2, MAOA, MAOB, MAP2K4, MAPK1IP1L, MAT2B, MCC, ME1, MIGA1, MINAR2, MN1, MTCH1, MTMR6, MTMR7, MYCBP2, MYH10, NBEA, NCALD, NECAB2, NF1, NIBAN3, NUP98, NWD2,
NYAP2, OPA1, OTUD6B, PAFAH1B1, PCBD1, PCBD2, PCDHAC2, PDE2A, PEA15, PEG10, PGR, PI4KA, PINK1, PJA1, PKD1, PLCH1, PLCL1, POLR2M, PRMT2, PRR12, PWWP3B, RALYL, RANBP2, RANBP6, RAPH1,
RCAN1, RCAN3, REEP1, RIC8A, RIMKLA, RIT2, RLF, RLIM, RNF14, RPL10A, RPL6, RPS6KA3, RPS6KA6, S100A10, SCAMP1, SCG2, SCN3B, SENP6, SETD2, SETD5, SFXN1, SLAIN2, SLC10A4, SLC18A1, SLC18A2,
SLC22A3, SLC22A4, SLC6A4, SLIT2, SMC1A, SNX7, SPTLC2, SSH2, SSX2IP, ST8SIA4, STK32A, STMN1, SULT4A1, SYS1, SYT9, TAC1, TAF1, TAFA5, TAS1R3, TBC1D9, TMED3, TMEM52B, TPH2, TPPP3, TPRG1L,
TRIM28, TRIM3, TRO, TSPAN17, TTLL7, TUBA1A, TUBA1B, TUBB2A, TUBB4B, UBR5, UCHL1, UHMK1, USH1C, USP11, USP27X, USP29, USP7, UTRN, VBP1, VMA12, VPS13C, VPS41, WASHC1, WDR6, WDR7,
WSB2, YEATS4, YLPM1, YWHAH, ZCCHC12, ZMAT3, ZNF706, ZWINT

Decreased expression (338):
TLR1, NRN1, POU3F3, PTHLH, SGO1, CNN1, TGM1, REST, PBX1, NWD1, LYL1, LRRC32, CETN3, DPY19L3, GALNT10, FOXQ1, SLC12A5, GPSM2, NACC2, ZIC4, DLC1, GRM2, SOX8, CELF2, PF4,
TWF1, TTPA, ZMIZ1, C1orf198, RASGRP3, BFSP2, ACKR1, CRHR1, HROB, HIP1, LMNTD2, MARCHF3, GSS, MPPED1, FUBP3, CASP7, KCNIP3, SYT7, TRIM14, TMEM168, GNGT2, OR51E2, TCF7L1, NHEJ1, HOPX,
PDLIM3, TCF7L2, GLUL, RTKN2, SOX4, TBX3, ZBTB7A, ASRGL1, MBP, IL17RC, OLIG1, RGMA, CCDC60, HCLS1, TMC4, ATP6V1C2, FCER1G, NME9, MYL2, CIDEA, LEFTY2, RBP2, AGO1, PPP1R14A, PRLHR,
LIPT2-AS1, PTMA, PIGL, TIMP3, SOX9, SIRT6, SOWAHA, CD4, ASPRV1, PLEKHG4, ZNF454, IGF2, NTRK1, CCN5, PIPOX, C1orf115, NFIX, CBR3, NIPA1, TRPV6, TMPRSS7, LINC02610, EGF, WDR90, FZD2,
NREP, CMTM4, ISL1, IL20RB, GBX2, STAC2, SLC6A2, NEUROD6, OR7C2, CRYBB1, RBFOX1, ARL4D, QNG1, NRGN, PGBDF, SRGN, SMIM43, TRIP6, ALDH3B1, PLEKHG3, PLS1, POU4F3, FOSB, SOD2, DGAT1,
COL15A1, HTRA3, ARGLU1, PJVK, VMAC, HCAR1, MARCKS, NDRG2, H3C1, CFAP77, COL4A5, TEKT4, ITGAL, AQP6, FABP7, HIGD1B, HNRNPDL, LHX1, NDUFAF2, HIVEP3, NR4A2, FCGRT, MRPS35, MCU, CAMK2A,
DOK1, MECR, C1QTNF7, BCL11B, MGAM, NMU, HPCA, ID2, GP5, GMFG, MEX3A, TAGLN2, AOC2, OTP, PIF1, NOVA1, SIRT2, BSN, RASSF4, ELK1, MANSC4, SLC13A3, ARHGAP4, SH3GL2, SIX2,
SLC14A2, ANGPTL2, NFIA, ETV6, LCAT, TGIF1, OLIG2, SKOR1, WDR86, MPZL2, SST, CIMAP1B, ANXA11, HNRNPA0, EBF4, STUM, NAGA, ATF6B, SPC25, VXN, NOP56, NT5C3B, HIPK2, IRX4, BKGD,
DCBLD1, TNFRSF13B, TPM2, KMT2D, ID3, SPATA20, SYNE4, AURKA, TBC1D10A, SLC22A6, MTUS1, C1orf226, DESI1, MED13L, HOXA1, VAMP5, DBI, TBC1D24, TFEB, PRR35, FOXL2, LBHD2, ISLR, PPEF2, YY2,
SLC25A42, MOB3B, PID1, SYNPO, TLR3, EXOSC5, PHOX2A, CDCA5, EGR3, VEGFA, EXOC2, S100A3, NCAN, COL1A2, ASPDH, ACOT8, SLC38A9, VAMP1, MSC, SHISA7, COBLL1, CTNS, ETV1, KLK9, NOTCH3,
PPIC, NKX2-2, APOBEC1, TIFAB, EMP1, TCF7, NHERF1, ZBTB4, MDK, CTXN3, TJP2, ELF4, CELSR1, CPVL, RRBP1, ADCY1, GPX8, HOXD3, EPB41L4A, PNOC, RUNX2, LRATD2, OXSR1, UBE2G1, CCER2,
ETV4, H3C13, AFP, BHLHE40, PTH1R, SLC7A7, TFAP2B, RPP14, LDB3, PSMB9, MYOM3, H2AC4, UBE2C, RASAL3, CFAP206, SASH3, TMEM119, MGP, SYT2, MGST1, PLD1, SMOX, SLC39A3, PTGDS, KIAA1549,
CATIP, LYNX1, RARG, TNFRSF1A, CTDSP2, CSAD, MMP19, BCL2L12, ZNF703, PHGDH, BCL11A, WDR72, CMTM7, ATOH7, GLTP, BICRA, MOBP, ADRB3, LMO3, CCND3, FGF5, ANKDD1B, ZIC1, BCAS1, TMEM255B,
RCSD1, CHRD, ELAVL3, CRABP1, PRELP, RHOG, LBX1, LMO4, HSD17B2, NCF1, DAPP1, RPH3A, TAGLN
